# Almonertinib (hydrochloride)_NCI-H1792

Organism: Homo sapiens
Source: Harmonizome dataset Tahoe Therapeutics Tahoe 100M Perturbation Atlas
Set type: drug perturbation
Association: gene-drug perturbation associations by differential expression of gene following drug perturbation
Measurement: gene expression by RNA-seq

Almonertinib (hydrochloride) perturbation in NCI-H1792 cell line (Tahoe Therapeutics)

Increased expression (100):
- TMSB10 (thymosin beta 10)
- TPT1 (tumor protein, translationally-controlled 1)
- NDRG1 (N-myc downstream regulated 1)
- MT2A (metallothionein 2A)
- FTL (ferritin light chain)
- RPL35A (ribosomal protein L35a)
- AKAP12 (A-kinase anchoring protein 12)
- ENO1 (enolase 1)
- B2M (beta-2-microglobulin)
- PTMA (prothymosin alpha)
- RPS12 (ribosomal protein S12)
- SYT1 (synaptotagmin 1)
- RPS19 (ribosomal protein S19)
- STC1 (stanniocalcin 1)
- VIM (vimentin)
- IGFBP3 (insulin like growth factor binding protein 3)
- ITPR1 (inositol 1,4,5-trisphosphate receptor type 1)
- RPS8 (ribosomal protein S8)
- EIF1 (eukaryotic translation initiation factor 1)
- WSB1 (WD repeat and SOCS box containing 1)
- TIMP1 (TIMP metallopeptidase inhibitor 1)
- S100A6 (S100 calcium binding protein A6)
- PDE4D (phosphodiesterase 4D)
- NAP1L1 (nucleosome assembly protein 1 like 1)
- HMGA2 (high mobility group AT-hook 2)
- ANGPTL4 (angiopoietin like 4)
- NTN4 (netrin 4)
- ZFP36L1 (ZFP36 like 1 zinc finger CCCH-type)
- RPL12 (ribosomal protein L12)
- PGK1 (phosphoglycerate kinase 1)
- IFI6 (interferon alpha inducible protein 6)
- RPL34 (ribosomal protein L34)
- RPS3 (ribosomal protein S3)
- RPL37A (ribosomal protein L37a)
- RPLP2 (ribosomal protein lateral stalk subunit P2)
- HLA-B (major histocompatibility complex, class I, B)
- GFPT2 (glutamine--fructose-6-phosphate transaminase 2)
- PTPRF (protein tyrosine phosphatase receptor type F)
- RPL36 (ribosomal protein L36)
- HLA-A (major histocompatibility complex, class I, A)
- ALCAM (activated leukocyte cell adhesion molecule)
- SEC61G (SEC61 translocon subunit gamma)
- RPL17-C18orf32 (RPL17-C18orf32 readthrough)
- RPS21 (ribosomal protein S21)
- GARS1 (glycyl-tRNA synthetase 1)
- RPL18 (ribosomal protein L18)
- DUSP6 (dual specificity phosphatase 6)
- DDIT3 (DNA damage inducible transcript 3)
- OS9 (OS9 endoplasmic reticulum lectin)
- TGFB1 (transforming growth factor beta 1)
- MMP14 (matrix metallopeptidase 14)
- PSD3 (pleckstrin and Sec7 domain containing 3)
- RPL30 (ribosomal protein L30)
- PRSS23 (serine protease 23)
- ATF4 (activating transcription factor 4)
- LRRC49 (leucine rich repeat containing 49)
- HSPA5 (heat shock protein family A (Hsp70) member 5)
- FN1 (fibronectin 1)
- PTPRK (protein tyrosine phosphatase receptor type K)
- CALR (calreticulin)
- MAP1B (microtubule associated protein 1B)
- CSDE1 (cold shock domain containing E1)
- RPS29 (ribosomal protein S29)
- RPS24 (ribosomal protein S24)
- EIF3B (eukaryotic translation initiation factor 3 subunit B)
- RPS13 (ribosomal protein S13)
- MYO9A (myosin IXA)
- ZBTB7A (zinc finger and BTB domain containing 7A)
- SOX4 (SRY-box transcription factor 4)
- MAML3 (mastermind like transcriptional coactivator 3)
- RPL9 (ribosomal protein L9)
- MACF1 (microtubule actin crosslinking factor 1)
- KCNQ5 (potassium voltage-gated channel subfamily Q member 5)
- TIMP3 (TIMP metallopeptidase inhibitor 3)
- MKLN1 (muskelin 1)
- RPS16 (ribosomal protein S16)
- ASPH (aspartate beta-hydroxylase)
- RPLP0 (ribosomal protein lateral stalk subunit P0)
- KLF5 (KLF transcription factor 5)
- PLAUR (plasminogen activator, urokinase receptor)
- HNRNPH1 (heterogeneous nuclear ribonucleoprotein H1)
- RPS17 (ribosomal protein S17)
- BNIP3L (BCL2 interacting protein 3 like)
- ROCK1 (Rho associated coiled-coil containing protein kinase 1)
- NPM1 (nucleophosmin 1)
- TFPI (tissue factor pathway inhibitor)
- LIMCH1 (LIM and calponin homology domains 1)
- COL7A1 (collagen type VII alpha 1 chain)
- SLC16A3 (solute carrier family 16 member 3)
- RASAL2 (RAS protein activator like 2)
- IARS1 (isoleucyl-tRNA synthetase 1)
- ATP1B1 (ATPase Na+/K+ transporting subunit beta 1)
- CAVIN1 (caveolae associated protein 1)
- PPP3CA (protein phosphatase 3 catalytic subunit alpha)
- NHS (NHS actin remodeling regulator)
- SLC38A2 (solute carrier family 38 member 2)
- KCNMA1 (potassium calcium-activated channel subfamily M alpha 1)
- HPCAL1 (hippocalcin like 1)
- RPL5 (ribosomal protein L5)
- RPL36AL (ribosomal protein L36a like)

Decreased expression (100):
FNDC3B, NAMPT, CXCL8, SDK1, SOD2, ELL2, GAPDH, KDM2A, RICTOR, GRB10, OSMR, USP34, AGAP1, CD44, SMAD3, DOCK5, SEC31A, UBR5, GPRC5A, RAB1A, NRG1, EFNA5, CDH13, PNPT1, HSP90B1,
FTH1, HIVEP2, FHIP1A, NAV2, TRIO, SNX9, RAP1B, KYNU, TMEM165, MYO1E, RUNX1, FRMD4A, GLCCI1, SPAG9, IQGAP1, UBE2E2, HIF1A, RBM39, BMAL2, UBA6, MAP3K2, RND3, GALNT18, ABTB2, RARB,
PTK2, NCOA7, PDIA3, NUMB, VRK2, SREBF2, KMT2E, NPC1, TAS2R14, CTNNBL1, DAAM1, PDK3, HELZ, ANKRD28, PTGS2, DTNA, PALM2AKAP2, PCNX1, ADD3, ZNF638, GPCPD1, NRP1, TNNC1, PPFIBP1, CD55,
EGR1, SBF2, AOPEP, DPYSL3, ZC3H12C, NGLY1, ZBTB20, PDE8A, RBPJ, SIPA1L1, SERPINE1, SRGAP1, PELI1, MAPK8, ESCO1, POLR2A, MARCHF3, NEDD4L, AHR, ITGB3, PIAS2, PHIP, ABL2, PHLDA1, ADAM17
